CPC013 VCAP 24H-BRD-K76938712-10.0
Homo sapiens, Enrichr library LINCS L1000 Chem Pert

Set type: genes differentially expressed after treatment with a drug or compound
Resource: https://clue.io/

Up-regulated or higher (111):
- ABI2 (abl interactor 2)
- ACTB (actin beta)
- ADAR (adenosine deaminase RNA specific)
- ADCY9 (adenylate cyclase 9)
- ADCYAP1 (adenylate cyclase activating polypeptide 1)
- ADH5 (alcohol dehydrogenase 5 (class III), chi polypeptide)
- ADRA2A (adrenoceptor alpha 2A)
- ADRA2B (adrenoceptor alpha 2B)
- AKT1 (AKT serine/threonine kinase 1)
- AKT3 (AKT serine/threonine kinase 3)
- ALDH1A3 (aldehyde dehydrogenase 1 family member A3)
- ALG12 (ALG12 alpha-1,6-mannosyltransferase)
- ANXA2P1 (annexin A2 pseudogene 1)
- ANXA2P2 (annexin A2 pseudogene 2)
- APIP (APAF1 interacting protein)
- APOE (apolipoprotein E)
- ARHGEF3 (Rho guanine nucleotide exchange factor 3)
- ARTN (artemin)
- ASIC2 (acid sensing ion channel subunit 2)
- ASPN (asporin)
- ATP2B3 (ATPase plasma membrane Ca2+ transporting 3)
- AURKA (aurora kinase A)
- AVEN (apoptosis and caspase activation inhibitor)
- BABAM2 (BRISC and BRCA1 A complex member 2)
- BAX (BCL2 associated X, apoptosis regulator)
- BCKDK (branched chain keto acid dehydrogenase kinase)
- BET1 (Bet1 golgi vesicular membrane trafficking protein)
- CACNA1I (calcium voltage-gated channel subunit alpha1 I)
- CALB2 (calbindin 2)
- CALHM2 (calcium homeostasis modulator family member 2)
- CAPN1 (calpain 1)
- CAPRIN1 (cell cycle associated protein 1)
- CASP6 (caspase 6)
- CCDC144A (coiled-coil domain containing 144A)
- CCDC91 (coiled-coil domain containing 91)
- CCL5 (C-C motif chemokine ligand 5)
- CCNA2 (cyclin A2)
- CD55 (CD55 molecule (Cromer blood group))
- CD8B (CD8 subunit beta)
- CDKN2D (cyclin dependent kinase inhibitor 2D)
- CEP68 (centrosomal protein 68)
- CFH (complement factor H)
- CFI (complement factor I)
- CHRM5 (cholinergic receptor muscarinic 5)
- CLCNKB (chloride voltage-gated channel Kb)
- COPE (coat protein complex I subunit epsilon)
- CPA2 (carboxypeptidase A2)
- CREBBP (CREB binding lysine acetyltransferase)
- CUL4A (cullin 4A)
- CXCR1 (C-X-C motif chemokine receptor 1)
- CYP2R1 (cytochrome P450 family 2 subfamily R member 1)
- DACT1 (dishevelled binding antagonist of beta catenin 1)
- DDR2 (discoidin domain receptor tyrosine kinase 2)
- DEFB1 (defensin beta 1)
- DENR (density regulated re-initiation and release factor)
- DNAH6 (dynein axonemal heavy chain 6)
- DPM2 (dolichyl-phosphate mannosyltransferase subunit 2, regulatory)
- DPYSL3 (dihydropyrimidinase like 3)
- DUT (deoxyuridine triphosphatase)
- ECHS1 (enoyl-CoA hydratase, short chain 1)
- EGFR (epidermal growth factor receptor)
- EHMT1 (euchromatic histone lysine methyltransferase 1)
- EIF1AX (eukaryotic translation initiation factor 1A X-linked)
- EOLA1 (endothelium and lymphocyte associated ASCH domain 1)
- ETAA1 (ETAA1 activator of ATR kinase)
- FRMD8 (FERM domain containing 8)
- FUBP1 (far upstream element binding protein 1)
- GABRR2 (gamma-aminobutyric acid type A receptor subunit rho2)
- GAR1 (GAR1 ribonucleoprotein)
- GOLGA2 (golgin A2)
- GPER1 (G protein-coupled estrogen receptor 1)
- GRM5 (glutamate metabotropic receptor 5)
- GYG2 (glycogenin 2)
- HAUS5 (HAUS augmin like complex subunit 5)
- HEG1 (heart development protein with EGF like domains 1)
- HESX1 (HESX homeobox 1)
- HIP1R (huntingtin interacting protein 1 related)
- HLF (HLF transcription factor, PAR bZIP family member)
- IGFBP1 (insulin like growth factor binding protein 1)
- IMP4 (IMP U3 small nucleolar ribonucleoprotein 4)
- INTS3 (integrator complex subunit 3)
- IQGAP1 (IQ motif containing GTPase activating protein 1)
- MAIP1 (matrix AAA peptidase interacting protein 1)
- MAPKAPK5 (MAPK activated protein kinase 5)
- MELK (maternal embryonic leucine zipper kinase)
- MEST (mesoderm specific transcript)
- MLLT11 (MLLT11 transcription factor 7 cofactor)
- MNAT1 (MNAT1 component of CDK activating kinase)
- NRSN2 (neurensin 2)
- NRTN (neurturin)
- OXA1L (OXA1L mitochondrial inner membrane insertase)
- PIGB (phosphatidylinositol glycan anchor biosynthesis class B)
- PKP3 (plakophilin 3)
- PLS1 (plastin 1)
- PPIL2 (peptidylprolyl isomerase like 2)
- PPP1R14B (protein phosphatase 1 regulatory inhibitor subunit 14B)
- PSG1 (pregnancy specific beta-1-glycoprotein 1)
- PTGDR (prostaglandin D2 receptor)
- RBM15B (RNA binding motif protein 15B)
- RETREG2 (reticulophagy regulator family member 2)
- REX1BD (required for excision 1-B domain containing)
- SKIC2 (SKI2 subunit of superkiller complex)
- SLC30A10 (solute carrier family 30 member 10)
- SNCA (synuclein alpha)
- SPAG1 (sperm associated antigen 1)
- SPAG7 (sperm associated antigen 7)
- SYNGR3 (synaptogyrin 3)
- THRA (thyroid hormone receptor alpha)
- TMEM97 (transmembrane protein 97)
- TOP2A (DNA topoisomerase II alpha)
- XK (X-linked Kx blood group antigen, Kell and VPS13A binding protein)

Down-regulated or lower (40):
- ADAMTS6 (ADAM metallopeptidase with thrombospondin type 1 motif 6)
- APBA2 (amyloid beta precursor protein binding family A member 2)
- ASIC1 (acid sensing ion channel subunit 1)
- ATP2C1 (ATPase secretory pathway Ca2+ transporting 1)
- C19orf53 (chromosome 19 open reading frame 53)
- CABIN1 (calcineurin binding protein 1)
- CDC25A (cell division cycle 25A)
- CDH22 (cadherin 22)
- CETN3 (centrin 3)
- CGA (glycoprotein hormones, alpha polypeptide)
- CNGB1 (cyclic nucleotide gated channel subunit beta 1)
- CNTNAP1 (contactin associated protein 1)
- CYP1A1 (cytochrome P450 family 1 subfamily A member 1)
- DLEC1 (DLEC1 cilia and flagella associated protein)
- EED (embryonic ectoderm development)
- EML3 (EMAP like 3)
- FHL1 (four and a half LIM domains 1)
- FKBP4 (FKBP prolyl isomerase 4)
- GNA11 (G protein subunit alpha 11)
- GPSM3 (G protein signaling modulator 3)
- H2AC6 (H2A clustered histone 6)
- HLA-DRA (major histocompatibility complex, class II, DR alpha)
- HMBS (hydroxymethylbilane synthase)
- INAVA (innate immunity activator)
- MAPRE3 (microtubule associated protein RP/EB family member 3)
- MBNL2 (muscleblind like splicing regulator 2)
- MMP1 (matrix metallopeptidase 1)
- NR4A2 (nuclear receptor subfamily 4 group A member 2)
- PAFAH1B3 (platelet activating factor acetylhydrolase 1b catalytic subunit 3)
- PTMA (prothymosin alpha)
- PTPRK (protein tyrosine phosphatase receptor type K)
- RFX5 (regulatory factor X5)
- RMDN3 (regulator of microtubule dynamics 3)
- SHB (SH2 domain containing adaptor protein B)
- SLC25A46 (solute carrier family 25 member 46)
- SMNDC1 (survival motor neuron domain containing 1)
- SRC (SRC proto-oncogene, non-receptor tyrosine kinase)
- TBX10 (T-box transcription factor 10)
- TPD52L2 (TPD52 like 2)
- ZMYM2 (zinc finger MYM-type containing 2)
